Organism: Homo sapiens
Source: Enrichr library LINCS L1000 Chem Pert
Set type: genes differentially expressed after treatment with a drug or compound
Resource: https://clue.io/

Up-regulated or higher (32):
- AAK1 (AP2 associated kinase 1)
- ADCYAP1 (adenylate cyclase activating polypeptide 1)
- ANKRD12 (ankyrin repeat domain 12)
- ATP6V0E1 (ATPase H+ transporting V0 subunit e1)
- AZU1 (azurocidin 1)
- BHLHE40 (basic helix-loop-helix family member e40)
- CCDC144A (coiled-coil domain containing 144A)
- CD81 (CD81 molecule)
- CFH (complement factor H)
- CHRNA4 (cholinergic receptor nicotinic alpha 4 subunit)
- CLN3 (CLN3 lysosomal/endosomal transmembrane protein, battenin)
- CRTC3 (CREB regulated transcription coactivator 3)
- EP300 (EP300 lysine acetyltransferase)
- ERLIN1 (ER lipid raft associated 1)
- FAM184A (family with sequence similarity 184 member A)
- GAPDH (glyceraldehyde-3-phosphate dehydrogenase)
- GOLGA1 (golgin A1)
- GTSE1 (G2 and S-phase expressed 1)
- GULP1 (GULP PTB domain containing engulfment adaptor 1)
- HSPA1L (heat shock protein family A (Hsp70) member 1 like)
- IDUA (alpha-L-iduronidase)
- LOX (lysyl oxidase)
- MALT1 (MALT1 paracaspase)
- MLLT11 (MLLT11 transcription factor 7 cofactor)
- MOG (myelin oligodendrocyte glycoprotein)
- NEU2 (neuraminidase 2)
- NPR2 (natriuretic peptide receptor 2)
- P2RY13 (purinergic receptor P2Y13)
- PLXNA1 (plexin A1)
- RPL18 (ribosomal protein L18)
- RRP8 (ribosomal RNA processing 8)
- SLC3A2 (solute carrier family 3 member 2)

Down-regulated or lower (57):
- ADGRE3 (adhesion G protein-coupled receptor E3)
- FKBP4 (FKBP prolyl isomerase 4)
- BTN3A1 (butyrophilin subfamily 3 member A1)
- GMIP (GEM interacting protein)
- GUCY1A2 (guanylate cyclase 1 soluble subunit alpha 2)
- ACTR5 (actin related protein 5)
- OXCT1 (3-oxoacid CoA-transferase 1)
- PSME2 (proteasome activator subunit 2)
- CD86 (CD86 molecule)
- GRK3 (G protein-coupled receptor kinase 3)
- CES3 (carboxylesterase 3)
- ARAP3 (ArfGAP with RhoGAP domain, ankyrin repeat and PH domain 3)
- AMD1 (adenosylmethionine decarboxylase 1)
- TGFBR2 (transforming growth factor beta receptor 2)
- PRKACA (protein kinase cAMP-activated catalytic subunit alpha)
- LSR (lipolysis stimulated lipoprotein receptor)
- COA1 (cytochrome c oxidase assembly factor 1)
- C19orf53 (chromosome 19 open reading frame 53)
- STAT5B (signal transducer and activator of transcription 5B)
- CPNE6 (copine 6)
- ANKRD2 (ankyrin repeat domain 2)
- ACTB (actin beta)
- GK (glycerol kinase)
- TIMM17B (translocase of inner mitochondrial membrane 17B)
- ADAM5 (ADAM metallopeptidase domain 5 (pseudogene))
- ZNF862 (zinc finger protein 862)
- MYL9 (myosin light chain 9)
- KIFBP (kinesin family binding protein)
- IKBKE (inhibitor of nuclear factor kappa B kinase subunit epsilon)
- ASB1 (ankyrin repeat and SOCS box containing 1)
- ARHGAP26 (Rho GTPase activating protein 26)
- ANXA5 (annexin A5)
- IL1R1 (interleukin 1 receptor type 1)
- HROB (homologous recombination factor with OB-fold)
- CDC16 (cell division cycle 16)
- ANAPC5 (anaphase promoting complex subunit 5)
- CALR (calreticulin)
- H2AC8 (H2A clustered histone 8)
- CD47 (CD47 molecule)
- EED (embryonic ectoderm development)
- BAD (BCL2 associated agonist of cell death)
- DUSP3 (dual specificity phosphatase 3)
- MSH6 (mutS homolog 6)
- CDK10 (cyclin dependent kinase 10)
- CHMP6 (charged multivesicular body protein 6)
- ZC2HC1C (zinc finger C2HC-type containing 1C)
- FRAT1 (FRAT regulator of Wnt signaling pathway 1)
- GFI1B (growth factor independent 1B transcriptional repressor)
- EGFL6 (EGF like domain multiple 6)
- CDH18 (cadherin 18)
- DEGS1 (delta 4-desaturase, sphingolipid 1)
- ACOT13 (acyl-CoA thioesterase 13)
- CDKL5 (cyclin dependent kinase like 5)
- DDX27 (DEAD-box helicase 27)
- ATP6V1D (ATPase H+ transporting V1 subunit D)
- ATP5MJ (ATP synthase membrane subunit j)
- CIAO3 (cytosolic iron-sulfur assembly component 3)

Set: CPC004 VCAP 24H-triciribine-10.0
